# PP-242

Organism: Homo sapiens
Source: Harmonizome dataset LINCS L1000 CMAP Chemical Perturbation Consensus Signatures
Set type: small molecule perturbation
Association: gene-small molecule associations by differential expression of gene following small molecule perturbation
Measurement: gene expression by L1000 assay

Increased expression (43):
FXR1, CUL4B, TCEA2, CCHCR1, TTLL3, IGBP1, RPL32, POLR1HASP, ZCWPW1, SNHG32, PABPC4, CAMLG, RPL13A, TESMIN, EIF3F, PPIEL, RPL19, ZNF83, RPL10L, RPS5, HSPA1L, ARL4D, DNAI4, HEATR1, USP4,
TOMM20, LETMD1, RPL38, RPL3, AMT, NPEPL1, EIF4B, GRK4, RPS9, RPL31, ABCB7, SYF2, ZNF135, R3HDM2, RPL34, CDKN2AIP, SAP18, RPL13

Decreased expression (24):
GLRX2, PREB, GYG1, TUBG1, HES1, SOX10, C11orf24, CDKN1A, UBIAD1, APOB, MSRB1, DUSP3, HNRNPAB, TIGAR, PGCKA1, CPN1, POLR3K, HSPB7, RAD51, ADRM1, WDR77, ECHS1, HEATR3, CCNB1
